CPC016 NPC 24H-dapt-10.0
Homo sapiens, Enrichr library LINCS L1000 Chem Pert

Set type: genes differentially expressed after treatment with a drug or compound
Resource: https://clue.io/

Up-regulated or higher (36):
MTMR7, ARID4A, TCF3, CD33, MAP2K2, MTHFD2, TMEM230, ADCY9, PHKA1, NBR1, NR4A3, TXNRD1, APMAP, BAG3, HLA-DRA, ABHD2, AKAP13, PSG1, INPP4A, CD81, CUL9, NCR3, CDH3, ITGA8, MEAK7,
MEIS3P1, TM4SF1, MLEC, CXCR5, CDC14B, EDEM1, ZKSCAN5, MVB12B, WASHC3, GABBR2, FERMT2

Down-regulated or lower (29):
ACKR4, ADCY2, ALDH6A1, ARHGAP25, C2, C6orf62, CACNB1, CADM4, CAPN10, CEP68, COX7C, CPA2, CPS1, DHRS2, DNAJC12, ETS2, GCAT, GLI2, GNAS, IDH2, LMF2, MIA2, MOG, P2RY13, PRKACA,
SLC5A6, UTP25, ZNF862, ZSCAN12
